Organism: Homo sapiens
Source: Harmonizome dataset LINCS L1000 CMAP Signatures of Differentially Expressed Genes for Small Molecules
Set type: small molecule perturbation
Association: gene-small molecule associations by differential expression of gene following small molecule perturbation
Measurement: gene expression by L1000 assay

Increased expression (88):
1060P11.3, A2M, ALDH5A1, AQP3, ARHGDIB, ASS1, BAX, BCL11A, C3, CA2, CACNA2D2, CBS, CD24, CD74, CD9, CHAC1, CHI3L1, CPE, CPM, CRABP2, CXCR4, CYP4B1, DENND1B, DEPP1, DIPK1A,
DNAJA3, DNMT3A, DPP4, ETS2, EXPH5, EXT1, F11R, FCGBP, FGG, GABRP, GAS6, GNA15, GSDMB, GUSBP11, HLA-DQA1, HPGD, IFNAR1, IGFBP2, IGHM, IGL, IGLL3P, IPO13, IRS2, ITM2C, LYN,
MMP7, MSLN, NELL2, NETO2, NOL3, NPIPB3, NR1H2, NT5E, NVL, PELI1, PIK3CA, PLA2G4A, PLEKHM1, PMM2, PON3, PRUNE2, PSMF1, PTPRE, PTPRO, PYCARD, RCAN2, RFTN1, RGCC, RNASE1, RTN1,
SERPINA1, SLC2A5, SLC38A1, SPRED2, SPRY1, SRD5A1, TENT4A, TMEM158, TNFRSF21, TRIB3, VEGFA, YBX3, ZNF395

Decreased expression (54):
MAGEA12, RPS11, TENT5A, VCAM1, LAGE3, BAG2, TCN1, CDKN1C, PI3, MAP4K4, CLU, CDC42, PLSCR3, ATP6V0E1, CXCL1, DKK1, SNAPC1, ALDH1A3, IL6ST, ALCAM, ASAH1, MAGEA5P, DUSP22, CDH2, MAGEA1,
MARCKS, S100A7, SGCB, GSTM3, CXCL5, SACS, HOXC6, GOLGA8A, FKBP14, CSGALNACT1, NFIB, TSPAN8, MAGEA6, ZCCHC24, ARMCX6, TYRP1, CXCL8, MAGEA3, SRPX, RCAN1, MSX1, ZEB2, SUB1, STAT3, HMGCS1,
ANXA5, CRISPLD2, IFT25, SOX9

Gene set: BRD-K42452249_EO 1428_HA1E_24.0_h_10.0_um
